Organism: Homo sapiens
Source: Enrichr library LINCS L1000 Chem Pert
Set type: genes differentially expressed after treatment with a drug or compound
Resource: https://clue.io/

Up-regulated or higher (36):
ARAP2, BATF, BCLAF1, CBFA2T2, CCDC92, CHD3, CHRDL1, CIZ1, CLTA, COPS8, CPNE6, DHRS3, DLGAP4, DSG2, DYNC1LI2, GNB5, GPD2, IFT81, IGHM, INF2, ING1, KLHL26, LMO4, MEAK7, NPM1,
NR0B1, NR0B2, PHC1, PPP2R5C, PTPN6, PTPRJ, SNHG20, TBPL1, TJAP1, XRCC4, ZNF132

Down-regulated or lower (41):
LDLRAP1, CARMIL1, BAHD1, AAK1, BCAT1, GJB5, APEH, CEP85, CACNA1I, AFF1, ST3GAL6, EIF4B, CHD8, EPS8, TANC2, HNRNPH2, CD7, PMPCA, PNLIPRP2, VIPAS39, AKR7A3, COPE, ITGB3, WNT7A, CAPN10,
WSB2, SOX11, CACNB1, CDK10, FAM53B, RARB, FMO2, CD55, TALDO1, ATP6V0A2, WNT6, CAV1, NR2F6, STX1A, C2, DNTTIP2

Gene list: CPC016 HEPG2 6H-y 134-10.0
